# CPC004 PC3 24H-trichostatin a-10.0

Organism: Homo sapiens
Source: Enrichr library LINCS L1000 Chem Pert
Set type: genes differentially expressed after treatment with a drug or compound
Resource: https://clue.io/

Up-regulated or higher (111):
APBB2, SLC5A6, CACNA1D, HSPH1, LAP3, CCKBR, CA4, BMP15, DNMT3L, NOTCH1, TMEM230, C11orf71, COPZ2, ATP6V0A2, GOLGA1, FOXC2, APOE, CALU, ZNF816, COPS8, DR1, PRCP, CHERP, ZNF586, MTMR7,
DSTNP2, CXCL5, GUCY1B1, ALDH1B1, EPB41L1, VCAM1, DPT, WWC2, THAP12, GTF2E2, GADD45A, HDAC6, HAVCR1, CCND2, GSC2, CDS2, CDK10, SLC2A6, WNT7A, PLPBP, AKR1C2, RAB3GAP2, ZNF783, ATXN2L, IGHM,
NBR1, AK2, DNAH7, CCP110, DTNA, GHR, NCR3, TAF1A, EI24, ARSD, UGGT1, TMEM97, CSF2RA, TCP11L1, BZW1, PNP, ECEL1, EDA, NOX4, MAP2K2, OPRPN, EDDM3B, PAGR1, NFKB2, RPAIN,
ATP6AP2, MT1G, PIMREG, BCL7C, ANGEL2, ZNHIT2, CACNG5, AKR1C3, HLA-DRA, NPM1, MSX1, CD58, APMAP, GUCY1B2, CLDN18, MEIS3P1, TCP10L3, BAP1, RANBP9, BTF3P11, CA5BP1, CDK13, CCND1, PTK2B, DKK3,
GYPA, HUS1, ZNF814, AHCYL2, UBL4A, CYP39A1, ZWINT, ADIPOR1, COL1A1, BHMT2, ZNF813

Down-regulated or lower (138):
- BIN1 (bridging integrator 1)
- CD84 (CD84 molecule)
- EHBP1 (EH domain binding protein 1)
- CCL19 (C-C motif chemokine ligand 19)
- FAM215A (family with sequence similarity 215 member A)
- EYA2 (EYA transcriptional coactivator and phosphatase 2)
- FAM50A (family with sequence similarity 50 member A)
- GRN (granulin precursor)
- AP2S1 (adaptor related protein complex 2 subunit sigma 1)
- FXYD7 (FXYD domain containing ion transport regulator 7)
- ACTR5 (actin related protein 5)
- AK2 (adenylate kinase 2)
- ASB1 (ankyrin repeat and SOCS box containing 1)
- ARHGAP33 (Rho GTPase activating protein 33)
- MVB12B (multivesicular body subunit 12B)
- ADSL (adenylosuccinate lyase)
- ARID4B (AT-rich interaction domain 4B)
- AKT3 (AKT serine/threonine kinase 3)
- CCL18 (C-C motif chemokine ligand 18)
- IKBKB (inhibitor of nuclear factor kappa B kinase subunit beta)
- EPRS1 (glutamyl-prolyl-tRNA synthetase 1)
- GFI1B (growth factor independent 1B transcriptional repressor)
- ABCA2 (ATP binding cassette subfamily A member 2)
- ASGR2 (asialoglycoprotein receptor 2)
- RFX5 (regulatory factor X5)
- CCL5 (C-C motif chemokine ligand 5)
- DEGS1 (delta 4-desaturase, sphingolipid 1)
- GH1 (growth hormone 1)
- ZC2HC1C (zinc finger C2HC-type containing 1C)
- OXCT1 (3-oxoacid CoA-transferase 1)
- ADGRE3 (adhesion G protein-coupled receptor E3)
- DUSP4 (dual specificity phosphatase 4)
- FAM13A (family with sequence similarity 13 member A)
- NIPSNAP1 (nipsnap homolog 1)
- DDX43 (DEAD-box helicase 43)
- CNOT7 (CCR4-NOT transcription complex subunit 7)
- JPT2 (Jupiter microtubule associated homolog 2)
- GPATCH8 (G-patch domain containing 8)
- PCM1 (pericentriolar material 1)
- DYNC2LI1 (dynein cytoplasmic 2 light intermediate chain 1)
- DAXX (death domain associated protein)
- DNASE2 (deoxyribonuclease 2, lysosomal)
- HCN2 (hyperpolarization activated cyclic nucleotide gated potassium and sodium channel 2)
- CYP1A1 (cytochrome P450 family 1 subfamily A member 1)
- PSG6 (pregnancy specific beta-1-glycoprotein 6)
- EED (embryonic ectoderm development)
- AMH (anti-Mullerian hormone)
- ILK (integrin linked kinase)
- GNAS (GNAS complex locus)
- UTP25 (UTP25 small subunit processome component)
- GABRP (gamma-aminobutyric acid type A receptor subunit pi)
- ALDH3B1 (aldehyde dehydrogenase 3 family member B1)
- FDFT1 (farnesyl-diphosphate farnesyltransferase 1)
- IL1A (interleukin 1 alpha)
- ADD3 (adducin 3)
- TIMM17B (translocase of inner mitochondrial membrane 17B)
- PSME2 (proteasome activator subunit 2)
- DCAF7 (DDB1 and CUL4 associated factor 7)
- EPOR (erythropoietin receptor)
- GTF2A1 (general transcription factor IIA subunit 1)
- GAPDH (glyceraldehyde-3-phosphate dehydrogenase)
- HNRNPH3 (heterogeneous nuclear ribonucleoprotein H3)
- AIMP2 (aminoacyl tRNA synthetase complex interacting multifunctional protein 2)
- NALF2 (NALCN channel auxiliary factor 2)
- CD209 (CD209 molecule)
- BOP1 (BOP1 ribosomal biogenesis factor)
- RUVBL1 (RuvB like AAA ATPase 1)
- SH3BP5 (SH3 domain binding protein 5)
- CALM1 (calmodulin 1)
- STAT5B (signal transducer and activator of transcription 5B)
- KYAT3 (kynurenine aminotransferase 3)
- BCL2L10 (BCL2 like 10)
- CEACAM5 (CEA cell adhesion molecule 5)
- KIF14 (kinesin family member 14)
- SMAD3 (SMAD family member 3)
- KNG1 (kininogen 1)
- TMEM109 (transmembrane protein 109)
- BCAR3 (BCAR3 adaptor protein, NSP family member)
- APOC4 (apolipoprotein C4)
- CD52 (CD52 molecule)
- DMWD (DM1 locus, WD repeat containing)
- CENPE (centromere protein E)
- ANK1 (ankyrin 1)
- DDR1 (discoidin domain receptor tyrosine kinase 1)
- COMMD4 (COMM domain containing 4)
- FGFR2 (fibroblast growth factor receptor 2)
- BMP5 (bone morphogenetic protein 5)
- TUBB6 (tubulin beta 6 class V)
- KNL1 (kinetochore scaffold 1)
- TRAPPC6A (trafficking protein particle complex subunit 6A)
- B3GALT1 (beta-1,3-galactosyltransferase 1)
- C2CD2 (C2 calcium dependent domain containing 2)
- GPR161 (G protein-coupled receptor 161)
- BLCAP (BLCAP apoptosis inducing factor)
- LYRM1 (LYR motif containing 1)
- ANKRD27 (ankyrin repeat domain 27)
- UBE3C (ubiquitin protein ligase E3C)
- ALMS1 (ALMS1 centrosome and basal body associated protein)
- HBB (hemoglobin subunit beta)
- AMIGO2 (adhesion molecule with Ig like domain 2)
- TOP2A (DNA topoisomerase II alpha)
- FTSJ1 (FtsJ RNA 2'-O-methyltransferase 1)
- LINC00574 (long independently transcribed non-coding RNA 574)
- CREB1 (cAMP responsive element binding protein 1)
- CNPY2 (canopy FGF signaling regulator 2)
- NUP133 (nucleoporin 133)
- NMT1 (N-myristoyltransferase 1)
- BMP7 (bone morphogenetic protein 7)
- CTNND1 (catenin delta 1)
- NOSIP (nitric oxide synthase interacting protein)
- TMCO1 (transmembrane and coiled-coil domains 1)
- CLDN15 (claudin 15)
- BCR (BCR activator of RhoGEF and GTPase)
- COMMD8 (COMM domain containing 8)
- H2AZ2 (H2A.Z variant histone 2)
- GLOD4 (glyoxalase domain containing 4)
- BMP10 (bone morphogenetic protein 10)
- HNRNPH2 (heterogeneous nuclear ribonucleoprotein H2)
- BBIP1 (BBSome interacting protein 1)
- DMAC2L (distal membrane arm assembly component 2 like)
- DDX46 (DEAD-box helicase 46)
- JMJD6 (jumonji domain containing 6, arginine demethylase and lysine hydroxylase)
- MYL9 (myosin light chain 9)
- CDC14B (cell division cycle 14B)
- ACVR1 (activin A receptor type 1)
- CYB561D2 (cytochrome b561 family member D2)
- ACSBG1 (acyl-CoA synthetase bubblegum family member 1)
- CDC14A (cell division cycle 14A)
- EHMT1 (euchromatic histone lysine methyltransferase 1)
- AP1M2 (adaptor related protein complex 1 subunit mu 2)
- HLA-DMA (major histocompatibility complex, class II, DM alpha)
- CACNB1 (calcium voltage-gated channel auxiliary subunit beta 1)
- DCK (deoxycytidine kinase)
- ALX3 (ALX homeobox 3)
- ATP9A (ATPase phospholipid transporting 9A)
- OPLAH (5-oxoprolinase, ATP-hydrolysing)
- DICER1 (dicer 1, ribonuclease III)
- BLK (BLK proto-oncogene, Src family tyrosine kinase)
